Organism: Homo sapiens
Source: CM4AI KOLF21J CRISPRi Gene Perturbation Atlas, Harmonizome

Up-regulated genes (48):
- AKAP6 (A-kinase anchoring protein 6)
- ALOX15 (arachidonate 15-lipoxygenase)
- AMDHD2 (amidohydrolase domain containing 2)
- APCDD1L (APC down-regulated 1 like)
- ARHGEF37 (Rho guanine nucleotide exchange factor 37)
- ATOSA (atos homolog A)
- ATP6V1D (ATPase H+ transporting V1 subunit D)
- CEMIP (cell migration inducing hyaluronidase 1)
- CEP104 (centrosomal protein 104)
- CFAP418 (cilia and flagella associated protein 418)
- DHRS1 (dehydrogenase/reductase 1)
- DLL3 (delta like canonical Notch ligand 3)
- DRC4 (dynein regulatory complex subunit 4)
- ENTREP1 (endosomal transmembrane epsin interactor 1)
- FBXO31 (F-box protein 31)
- GALT (galactose-1-phosphate uridylyltransferase)
- GPR155 (G protein-coupled receptor 155)
- KCNG3 (potassium voltage-gated channel modifier subfamily G member 3)
- KITLG (KIT ligand)
- LOC730098 (uncharacterized LOC730098)
- MARVELD1 (MARVEL domain containing 1)
- MED10 (mediator complex subunit 10)
- MMP25 (matrix metallopeptidase 25)
- MRI1 (methylthioribose-1-phosphate isomerase 1)
- MROH1 (maestro heat like repeat family member 1)
- MUC4 (mucin 4, cell surface associated)
- PARD6G (par-6 family cell polarity regulator gamma)
- PEMT (phosphatidylethanolamine N-methyltransferase)
- PLCD1 (phospholipase C delta 1)
- PLCG1 (phospholipase C gamma 1)
- PLEKHG4 (pleckstrin homology and RhoGEF domain containing G4)
- POLL (DNA polymerase lambda)
- PRKCH (protein kinase C eta)
- PROSER3 (proline and serine rich 3)
- PTMA (prothymosin alpha)
- PUS10 (pseudouridine synthase 10)
- RC3H2 (ring finger and CCCH-type domains 2)
- RFX5 (regulatory factor X5)
- SLX4IP (SLX4 interacting protein)
- SP110 (SP110 nuclear body protein)
- SPP1 (secreted phosphoprotein 1)
- SRC (SRC proto-oncogene, non-receptor tyrosine kinase)
- TAPT1 (transmembrane anterior posterior transformation 1)
- TMEM42 (transmembrane protein 42)
- TRIM54 (tripartite motif containing 54)
- TSPYL5 (TSPY like 5)
- ZCCHC14 (zinc finger CCHC-type containing 14)
- ZNF169 (zinc finger protein 169)

Silenced gene: CDC40
